harpagoside-6636
Homo sapiens, Harmonizome dataset CMAP Signatures of Differentially Expressed Genes for Small Molecules

Set type: small molecule perturbation
Association: gene-small molecule associations by differential expression of gene following small molecule perturbation
Measurement: gene expression by microarray

Increased expression (98):
- GJB4 (gap junction protein beta 4)
- DDR1-DT (DDR1 divergent transcript)
- PEX26 (peroxisomal biogenesis factor 26)
- KRT38 (keratin 38)
- GSK3A (glycogen synthase kinase 3 alpha)
- MRTFA (myocardin related transcription factor A)
- VAPB (VAMP associated protein B and C)
- GABBR2 (gamma-aminobutyric acid type B receptor subunit 2)
- CR1 (complement C3b/C4b receptor 1 (Knops blood group))
- IZUMO4 (IZUMO family member 4)
- SMC1A (structural maintenance of chromosomes 1A)
- TMT1A (thiol methyltransferase 1A)
- MAN1A2 (mannosidase alpha class 1A member 2)
- RASAL2 (RAS protein activator like 2)
- TENT5C (terminal nucleotidyltransferase 5C)
- CDK19 (cyclin dependent kinase 19)
- HSF4 (heat shock transcription factor 4)
- EHMT1 (euchromatic histone lysine methyltransferase 1)
- RABEP2 (rabaptin, RAB GTPase binding effector protein 2)
- MUC6 (mucin 6, oligomeric mucus/gel-forming (gene/pseudogene))
- PIDD1 (p53-induced death domain protein 1)
- PTPRU (protein tyrosine phosphatase receptor type U)
- KLF12 (KLF transcription factor 12)
- SDHB (succinate dehydrogenase complex iron sulfur subunit B)
- CORO1A (coronin 1A)
- OR1D2 (olfactory receptor family 1 subfamily D member 2)
- MAGEA5P (MAGE family member A5, pseudogene)
- NDUFB7 (NADH:ubiquinone oxidoreductase subunit B7)
- RGS10 (regulator of G protein signaling 10)
- MFAP3L (microfibril associated protein 3 like)
- NOTCH4 (notch receptor 4)
- STS (steroid sulfatase)
- EPN1 (epsin 1)
- MTCP1 (mature T cell proliferation 1)
- C11orf16 (chromosome 11 open reading frame 16)
- KCNAB1 (potassium voltage-gated channel subfamily A regulatory beta subunit 1)
- SULT2B1 (sulfotransferase family 2B member 1)
- LAT2 (linker for activation of T cells family member 2)
- FRMD4B (FERM domain containing 4B)
- RPS3A (ribosomal protein S3A)
- ACAN (aggrecan)
- STK3 (serine/threonine kinase 3)
- BAAT (bile acid-CoA:amino acid N-acyltransferase)
- GNG7 (G protein subunit gamma 7)
- ZBTB17 (zinc finger and BTB domain containing 17)
- KDM6B (lysine demethylase 6B)
- CACNB1 (calcium voltage-gated channel auxiliary subunit beta 1)
- TNP2 (transition protein 2)
- GALNT14 (polypeptide N-acetylgalactosaminyltransferase 14)
- COQ8B (coenzyme Q8B)
- LOC257152
- TESPA1 (thymocyte expressed, positive selection associated 1)
- YIPF4 (Yip1 domain family member 4)
- PHLDB1 (pleckstrin homology like domain family B member 1)
- THNSL1 (threonine synthase like 1)
- EMID1 (EMI domain containing 1)
- ADAM8 (ADAM metallopeptidase domain 8)
- AREG (amphiregulin)
- CNN1 (calponin 1)
- TEX13A (testis expressed 13A)
- COL5A1 (collagen type V alpha 1 chain)
- MBNL3 (muscleblind like splicing regulator 3)
- HOOK1 (hook microtubule tethering protein 1)
- REEP2 (receptor accessory protein 2)
- BEX1 (brain expressed X-linked 1)
- PGP (phosphoglycolate phosphatase)
- TMEM40 (transmembrane protein 40)
- LILRB3 (leukocyte immunoglobulin like receptor B3)
- LDLR (low density lipoprotein receptor)
- LOC202181
- RPL35A (ribosomal protein L35a)
- ITGAL (integrin subunit alpha L)
- IL1R2 (interleukin 1 receptor type 2)
- NTRK1 (neurotrophic receptor tyrosine kinase 1)
- A1CF (APOBEC1 complementation factor)
- ACVR1B (activin A receptor type 1B)
- RAD51 (RAD51 recombinase)
- DNAJB12 (DnaJ heat shock protein family (Hsp40) member B12)
- RGS9 (regulator of G protein signaling 9)
- DTNA (dystrobrevin alpha)
- IDS (iduronate 2-sulfatase)
- HAP1 (huntingtin associated protein 1)
- ARVCF (ARVCF delta catenin family member)
- FGF1 (fibroblast growth factor 1)
- ACRV1 (acrosomal vesicle protein 1)
- CHRNB1 (cholinergic receptor nicotinic beta 1 subunit)
- DNPEP (aspartyl aminopeptidase)
- MMP3 (matrix metallopeptidase 3)
- F5 (coagulation factor V)
- CASR (calcium sensing receptor)
- TBC1D1 (TBC1 domain family member 1)
- NELL2 (neural EGFL like 2)
- KIF1C (kinesin family member 1C)
- GNA15 (G protein subunit alpha 15)
- LIG3 (DNA ligase 3)
- GPATCH4 (G-patch domain containing 4 (gene/pseudogene))
- AKR1C2 (aldo-keto reductase family 1 member C2)
- C1orf54 (chromosome 1 open reading frame 54)

Decreased expression (94):
- TFAP4 (transcription factor AP-4)
- SYNGR3 (synaptogyrin 3)
- UNC93B1 (unc-93B1 regulator of TLR signaling)
- PRDM14 (PR/SET domain 14)
- MTNAP1 (mitochondrial nucleoid associated protein 1)
- FAM53B (family with sequence similarity 53 member B)
- LRRK1 (leucine rich repeat kinase 1)
- TOPORS (TOP1 binding arginine/serine rich protein, E3 ubiquitin ligase)
- NDUFAF5 (NADH:ubiquinone oxidoreductase complex assembly factor 5)
- FBXW7 (F-box and WD repeat domain containing 7)
- CSF1R (colony stimulating factor 1 receptor)
- LTC4S (leukotriene C4 synthase)
- GJC1 (gap junction protein gamma 1)
- IPO8 (importin 8)
- FBXO40 (F-box protein 40)
- H1-3 (H1.3 linker histone, cluster member)
- DGCR11 (DiGeorge syndrome critical region gene 11)
- H2BC15 (H2B clustered histone 15)
- SSBP3 (single stranded DNA binding protein 3)
- PKD1L1-AS1 (PKD1L1 antisense RNA 1)
- KLF7 (KLF transcription factor 7)
- INO80D (INO80 complex subunit D)
- ZNF510 (zinc finger protein 510)
- LSM14B (LSM family member 14B)
- H4C4 (H4 clustered histone 4)
- H2BC10 (H2B clustered histone 10)
- IQCC (IQ motif containing C)
- EDC3 (enhancer of mRNA decapping 3)
- HOXB2 (homeobox B2)
- CISH (cytokine inducible SH2 containing protein)
- CST1 (cystatin SN)
- IDI2-AS1 (IDI2 antisense RNA 1)
- MICALL2 (MICAL like 2)
- ABCA7 (ATP binding cassette subfamily A member 7)
- RNPEPL1 (arginyl aminopeptidase like 1)
- SAYSD1 (SAYSVFN motif domain containing 1)
- DLK2 (delta like non-canonical Notch ligand 2)
- SLC5A2 (solute carrier family 5 member 2)
- F7 (coagulation factor VII)
- PACSIN3 (protein kinase C and casein kinase substrate in neurons 3)
- R3HCC1L (R3H domain and coiled-coil containing 1 like)
- GPR19 (G protein-coupled receptor 19)
- LAX1 (lymphocyte transmembrane adaptor 1)
- APBB3 (amyloid beta precursor protein binding family B member 3)
- TXK (TXK tyrosine kinase)
- IFIT3 (interferon induced protein with tetratricopeptide repeats 3)
- CNNM4 (cyclin and CBS domain divalent metal cation transport mediator 4)
- AGO4 (argonaute RISC component 4)
- RPGRIP1L (RPGRIP1 like)
- C3 (complement C3)
- CLDN1 (claudin 1)
- H2AC15 (H2A clustered histone 15)
- ZNF268 (zinc finger protein 268)
- BTC (betacellulin)
- PPFIA4 (PPFI scaffold protein A4)
- PRR16 (proline rich 16)
- DBNDD1 (dysbindin domain containing 1)
- ITPKC (inositol-trisphosphate 3-kinase C)
- PRAME (PRAME nuclear receptor transcriptional regulator)
- ALS2CL (ALS2 C-terminal like)
- GRB7 (growth factor receptor bound protein 7)
- CLBA1 (clathrin binding box of aftiphilin containing 1)
- USP5 (ubiquitin specific peptidase 5)
- ARMCX4 (armadillo repeat containing X-linked 4)
- RHBDF2 (rhomboid 5 homolog 2)
- SMR3A (submaxillary gland androgen regulated protein 3A)
- SIRT6 (sirtuin 6)
- TUBA3C (tubulin alpha 3c)
- MAMLD1 (mastermind like domain containing 1)
- ZNF204P (zinc finger protein 204, pseudogene)
- POLL (DNA polymerase lambda)
- RTL10 (retrotransposon Gag like 10)
- GPNMB (glycoprotein nmb)
- GABRR2 (gamma-aminobutyric acid type A receptor subunit rho2)
- OSR2 (odd-skipped related transciption factor 2)
- SLC16A6 (solute carrier family 16 member 6)
- EYA4 (EYA transcriptional coactivator and phosphatase 4)
- ZNF219 (zinc finger protein 219)
- WDR62 (WD repeat domain 62)
- H2BC11 (H2B clustered histone 11)
- STAG3L4 (STAG3 cohesin complex component like 4 (pseudogene))
- MYOZ3 (myozenin 3)
- IL15RA (interleukin 15 receptor subunit alpha)
- CRYBA2 (crystallin beta A2)
- GRAMD1C (GRAM domain containing 1C)
- ZNF639 (zinc finger protein 639)
- FLT4 (fms related receptor tyrosine kinase 4)
- TBC1D22B (TBC1 domain family member 22B)
- DDN (dendrin)
- PGCKA1 (PDCD10 and GCKIII kinases associated 1)
- GLS2 (glutaminase 2)
- MFGE8 (milk fat globule EGF and factor V/VIII domain containing)
- NKX3-2 (NK3 homeobox 2)
- ME3 (malic enzyme 3)
